Organism: Homo sapiens
Source: Harmonizome dataset LINCS L1000 CMAP Signatures of Differentially Expressed Genes for Small Molecules
Set type: small molecule perturbation
Association: gene-small molecule associations by differential expression of gene following small molecule perturbation
Measurement: gene expression by L1000 assay

Increased expression (50):
OLFM4, CD24, TFAP2A, 1060P11.3, ZBTB18, NRIP1, GATA3, LY75, CRYBG1, HEATR1, SLC30A1, PTK2, SINHCAF, RPP38, NUDT4, LGMN, NT5E, AKR1C3, PLA2G2A, PLAT, LGR5, ZNF318, EGR3, MET, MKRN1,
TRIM2, SEL1L3, HSPA14, CILP, HOXB6, PALLD, CYP1B1, AKR1B1, FHL1, CLCN3, GDF15, ABCC3, YTHDF1, CRISP3, COL11A1, SFRP4, CHST15, PEG10, ADH1B, F13A1, EFEMP1, IGFBP7, IL17RB, CDH17, RARRES1

Decreased expression (33):
A2M, ANXA6, APH1A, APOBEC3B, COL3A1, CSRP1, CTSZ, DNAJC12, EIF5A, ESR1, GLOD4, H1-0, HEBP1, IFITM2, IFITM3, KRT14, KRT15, KRT17, KRT23, KRT6B, NREP, PMP22, PMVK, PXMP2, RBP1,
REEP5, RPS4Y1, SERPINB3, SFN, SFTPB, SPINK5, SPRR1A, YWHAH

Set: BRD-K74514084_pazopanib_MCF7_24_h_3.33_um
